Organism: Homo sapiens
Source: Enrichr library LINCS L1000 Chem Pert
Set type: genes differentially expressed after treatment with a drug or compound
Resource: https://clue.io/

Up-regulated or higher (25):
- ABL1 (ABL proto-oncogene 1, non-receptor tyrosine kinase)
- ADH5 (alcohol dehydrogenase 5 (class III), chi polypeptide)
- AMZ2 (archaelysin family metallopeptidase 2)
- ATF2 (activating transcription factor 2)
- ATP2B1 (ATPase plasma membrane Ca2+ transporting 1)
- ATP6V0E1 (ATPase H+ transporting V0 subunit e1)
- CACYBP (calcyclin binding protein)
- CBFA2T2 (CBFA2/RUNX1 partner transcriptional co-repressor 2)
- CDC20 (cell division cycle 20)
- CFAP45 (cilia and flagella associated protein 45)
- CHRDL1 (chordin like 1)
- CIZ1 (CDKN1A interacting zinc finger protein 1)
- CLPX (caseinolytic mitochondrial matrix peptidase chaperone subunit X)
- CLTA (clathrin light chain A)
- DECR2 (2,4-dienoyl-CoA reductase 2)
- DLGAP1 (DLG associated protein 1)
- DSG2 (desmoglein 2)
- DUSP26 (dual specificity phosphatase 26)
- GNAI3 (G protein subunit alpha i3)
- GNB5 (G protein subunit beta 5)
- KCNK1 (potassium two pore domain channel subfamily K member 1)
- LDB3 (LIM domain binding 3)
- NAXD (NAD(P)HX dehydratase)
- NOTCH1 (notch receptor 1)
- PKP3 (plakophilin 3)

Down-regulated or lower (13):
SYNRG, PYGL, CYB561, IGFBP1, ATP2C2, PHC1, NOP14-AS1, ARSD, LPGAT1, BMAL1, ATP5MG, ITCH, SKIC2

Set: CPC001 VCAP 6H-dichlorobenzamil-10.0
